Organism: Rattus norvegicus
Source: Enrichr library DrugMatrix
Set type: genes differentially expressed in rat or human cells and tissues after a compound
Resource: https://ntp.niehs.nih.gov/drugmatrix/

Up-regulated or higher (296):
Plekhb1, Cdc42, Inmt, Apoa2, Fmo3, Cops2, Ivd, Asgr2, Mgst1, Acsl1, Dab2ip, Slc10a1, Ece1, Psma1, Adtrp, Vdac2, Lypla2, Psme2, Slc25a10, Ahcy, Psmg1, Rab29, Dnajc3, Mfn2, Nrbp2,
Ppp2ca, Cyp2c22, Dpp4, LOC120102456, Cbs, Plg, Pemt, Lamp2, Ninj1, Os9, Helz2, Tpp1, Cyp2e1, Vtn, Fzd5, Psmb3, Aox1, Anapc5, Sc5d, Ndufb10, Itih3, Stradb, Orm1, Slc22a18, Cyp3a9,
Psmd2, Psmc1, Vdac3, Gys2, C4bpa, Spp2, Nlrp6, Slco1a1, Abcb11, Rpsa, Sumo3, Dpyd, Net1, Crat, Man2c1, Serpind1, Calm3, Tpt1, Mif, Pdia4, Psme4, Tram1, Cyp3a23-3a1, Mgll, Pttg1ip,
Nudt7, Cdo1, Hadhb, Glyatl2, Exosc5, Sod2, Fcgrt, Dhtkd1, Serpina3m, Naa60, Scarb1, Adamtsl4, Ak3, Foxa2, Ebp, F5, Wbp1l, Cebpa, Serpina3n, Gclm, Pgk1, Pbld1, Mal2, Masp2, Tmt1a,
Cela1, Cth, Mgat1, Zfp260, Tst, Nipsnap3a, Decr1, Lrpprc, Prps1, Acaa1b, Fbxo9, Map2k5, Gpat4, Canx, Serping1, Wdr83os, Acox2, RGD1564906, Smad5, Pgrmc1, Rack1, Cyp2c11, Cyp2c6, Map2k1, Olr59,
Pgam1, Sod1, Cd14, Fbp1, Ctbp1, Tmem176a, Slc25a30, Gabarap, Furin, Cyp3a18, Slc38a2, Zfp36l1, Tgm2, Ak2, Cnn3, Ndfip1, Tmed2, Oas1k, Rapgef4, Cpq, Fabp7, Cyp2f4, Pah, Rnase4, Rnf114,
Snx3, Gamt, Tm4sf4, Pdk2, Tmem14c, Cib1, Serpina11, Ube2b, Ppfibp1, Dusp7, Ephx1, Fmo1, Cops6, Ces1e, Txnip, C9, Rpl10, Ctdsp1, Ethe1, Tmbim6, Clu, Napa, Acads, Anpep, Klkb1,
Prdx1, Aadat, Ap2m1, Atp5mc2, Il1rap, Psma6, Tat, Sypl1, Akr7a3, Rnasek, Prelid1, Azgp1, Acox1, Ndufb5, F10, Dcxr, Ang, Litaf, Slc27a2, Apcs, Isca2, Chpt1, Clcn1, Lcat, Avpr1a,
Acsl4, Cyb5a, Pmpca, Cnppd1, Icam1, Atp6ap2, Kynu, Nploc4, Cyp4f6, Ehhadh, Gstt3, Cycs, Mlycd, Abcc2, Alad, Fabp1, Rb1, Fam3a, Arf4, Ibsp, Adh4, Smpd1, Cyp1a2, Acaa2, Cdh1,
Kti12, Lgals8, Hp, Ca3, Nherf1, Pdia3, Gk, UGT1A6, Eif4g2, LOC498277, Eef2, Tmem150a, Adra2b, Fkbp1a, Rdh16, Ctss, Minpp1, Selenoi, Mst1, Cox5a, Akr1d1, Arf5, Bmp1, Xylb, Slc6a13,
Retsat, Myo1b, Suclg1, Fmo5, Ctsc, Acp2, Nedd4, Acadl, Gjb1, Bmal1, Jtb, Pigr, Plk2, Apoe, Ldhal1, Abhd14b, Sft2d2, Gsta2, G3bp2, Dlc1, Timm23, Coa5, Usp38, Stmp1, Asgr1,
Sts, Csad, Hibadh, Nr1h4, Slc25a20, Grn, Cxxc5, Ip6k1, Hprt1, Ces1c, Osgin1, Apoc1, Cpt2, Akr1a1, Nipsnap1, Cfi, Dmgdh, Pon1, Pnpla2, Degs1, Slc22a1

Down-regulated or lower (304):
Aadac, Abcb6, Acly, Acss2, Acta2, Adh1c, Adora3, Adprs, Adsl, Auh, Agxt2, Akr1c14, Alb, Aldh3a2, Ankrd13c, Anxa1, Apoa1, Apoa5, Arl5a, Atp5f1a, Atp5f1c, Atp5f1d, Atp5mc1, Atp5mc3, Atp5mf,
Atp5po, Atp6v0b, Baat, Banf1, Baz1b, Bckdhb, Bkgd, Bri3, Bsg, Btf3, Btf3l4, C13h1orf115, C18h18orf32, C1s, C3, C4bpb, C5h1orf50, Calm2, Capn15, Cavin3, Ccdc47, Ccl6, Cd302, Cd74, Cdc50a,
Cdh17, Chchd3, Cmbl, Cmpk1, Col4a1, Comt, Cops9, Cox18, Cox7a2l, Creld2, Ctsh, Cul3, Cxcl12, Cyp51, Cyp7a1, Dapk1, Ddc, Dnajc15, Dnpep, Dpys, Dram2, Echdc2, Eef1b2, Eif2s1, Eif2s2,
Eif4a1, Eif5, Erlin1, Etf1, Etfb, Fads1, Fads2, Fahd2a, Fam98a, Fasn, Fcna, Fem1b, Fetub, Fgb, Fkbp11, Flna, Fndc3a, Ftcd, Fth1, G0s2, G6pc1, Gbe1, Gc, Gcgr, Gckr,
Gdi2, Ghdc, Glod5, Glul, Gnmt, Grhpr, Grpel1, Gspt1, Gstm1, Gsta3, Gucy1b2, Herpud1, Hmga2, Hmgn1, Hnrnpk, Hnrnpm, Hrg, Hsd17b6, Hspa5, Hspa8, Hspe1, Idi1, Inhbe, Insig2, Irak1, Itih4,
Itpa, Kcna2, Khk, Lamtor2, Ldha, Lhpp, Lias, Lipc, Lman1, LOC120101643, Lrp1, Luc7l2, Manf, Maob, Marchf6, Mat1a, Mbl1, Med1, Mgat4b, Mmp2, Mogs, Mpc1, Mpnd, Mrpl15, Mrpl16,
Mrpl28, Mrpl32, Mrpl42, Mrpl53, Mrpl9, Mrps11, Mrps12, Mrps23, Mrps28, Mrps33, Mrps35, Mrps5, Mrps7, Msmo1, Msrb1, Mtarc1, Mtch2, Mxd4, Myadm, Myh9, Naxd, Ndufa10l1, Ndufa5, Ndufb8, Ndufv2,
Nfib, Nit2, Nlgn2, Nme2, Nptxr, Nrep, Nsdhl, Oaf, Pacc1, Papss2, Pck1, Pdk1, Pecr, Pef1, Perp, Pfdn1, Pfdn5, Pgap6, Phb2, Pmvk, Popdc2, Ppa1, Prdx4, Prodh2, Prph,
Psma2, Psmb10, Psmb4, Psmb7, Psme1, Pts, Puf60, Pxmp2, Rarres2, Rbp1, Rcbtb2, Rdh11, Rexo2, RGD1309362, RGD1561181, RGD1563521, RGD1565157, Rnaset2, Rnf128, Rnf139, Rpl10a, Rpl12, Rpl23, Rpl29, Rpl32,
Rpl35a, Rpl39, Rpl6, Rps10, Rps11, Rps15, Rps17, Rps19, Rps20, Rps3a, Rps6, Rps8, Rrbp1, RT1-Da, S100a16, Samm50, Sar1b, Sars1, Scn4a, Scp2, Sdhb, Sdhd, Sec22b, Sec23b, Selenop,
Serpina10, Serpina3c, Serpini2, Sf3b2, Sgta, Shmt2, Slc19a2, Slc40a1, Slpi, Sparc, Srd5a1, Ssr2, Ssx2ip, St3gal6, Stac3, Stard10, Stat2, Stmn1, Sult1a1, SULT1C1, Sult1e1, Tacr1, Tagln2, Tars1, Tbca,
Tbce, Tcp1, Timm10, Timm8a1, Tmed7, Tmed9, Tmem256, Tmem50a, Tnfrsf9, Trir, Tsc22d1, Tspan12, Ttc1, Ttc13, Tubb4b, Uba2, Ufsp2, Ugp2, Ugt2b15, Uqcrc2, Uqcrh, Use1, Vegfa, Vkorc1, Vps51,
Washc3, Yipf5, Zfand6

Gene set: Amiodarone-147 mg/kg in CMC-Rat-Liver-1d
